CPD002 MCF7 24H-thiostrepton-10.0
Homo sapiens, Enrichr library LINCS L1000 Chem Pert

Set type: genes differentially expressed after treatment with a drug or compound
Resource: https://clue.io/

Up-regulated or higher (166):
FOXRED2, CCDC106, REEP5, MPIG6B, TAF4, VWA7, CD81, AKR1B1, FKSG49, FHIP2B, DDX31, COPS7A, HOMER2, ADCYAP1, DPM2, CCL25, PLS1, ACOX3, HNRNPH2, ATP6V1E1, ARHGAP19, CRBN, MPC2, GJB1, CFH,
GLRX3, PMM2, CEP68, PRC1, PWP1, TP53BP1, BCAN, IKBKE, KIF18B, CTBP1, PPP3CA, C5, TLCD3A, DNAI2, HFE, CAPG, SLC27A3, CAPZA2, NREP, DYNLT1, KIF5C, KNL1, HMX1, TANK, ENSA,
SPACA9, MAU2, DAP, ABCA1, DNMT3L, CEP76, KCNK1, CYLD, BMP7, ABCA3, NKAPD1, CLU, STIMATE, CHD1L, ARHGAP22, LOC57399, MELK, RECK, IKBKB, FNBP1, CRKL, ANP32A, HDGFL3, HNF4G, FAM53C,
BSPRY, DBH, GATA1, NOP16, CPT1A, APEH, ERLIN1, KNG1, CNPY2, LYRM1, ZNF586, COLGALT2, RTCB, ADH5, CXCL10, EDA, CPSF6, HERC6, PTK2B, HSD17B11, PKP3, TBC1D1, PRKAG2, POLE2, REG1CP,
EPOR, UBQLN2, LMX1B, ALDOB, CHRM3, FSCN1, AMZ2, RABL6, DNAJC24, CPD, CACNG4, FOXC2, LIMCH1, AASS, CLN3, CDH15, ADAM23, CCR9, SH3BP5, CZIB, GAPDH, C11orf71, HSP90B1, ERGIC3, APBB2,
GPC1, HSPA13, DICER1, ANKRD17, HNRNPAB, FBXL12, HINT1, PRCP, FHL2, ATP13A1, HIGD1B, MAT2A, ATP6V0A2, RITA1, POU5F1P4, VCAM1, CHMP1B, ENDOU, TKFC, AKR1C2, CCDC144A, ANKRD12, ETV2, DDX28, CNTN1,
CDHR1, IQGAP1, ELAC2, DPT, EPHA3, ITGB3BP, EP300, BAP1, CCND3, MIA2, ZNF821, LOXL1, EDEM3, HIVEP1, CDC5L, FOSL2

Down-regulated or lower (211):
CENPA, FBN1, ADAM5, CAP2, CRYAB, ZC2HC1C, APAF1, OXCT1, DCP1A, ANKLE2, PSME2, GOLGB1, CASP10, HPN, LSR, DHRS7B, DCAKD, COL4A3, HLA-DRA, HLA-DMA, CRYBB1, APPBP2, CACNA1I, HYOU1, ANAPC5,
ASB1, FBXW4P1, PIGB, CADM4, STAT5B, NRIP1, CD4, TIMM17B, CENPN, CCDC33, LRRC41, TBC1D31, PLK1, CDS2, CDC14B, IL1B, NIBAN1, CYFIP2, EPHB2, COL4A6, DNAJA2, ATP2A3, ADI1, PTPRC, CES3,
CXCL2, FERMT2, OPTN, ANKRD2, CASP2, GUCY1A2, BTN3A1, CAPN6, CD40, IGHM, AMD1, CBLB, DYNLL1, CAMK2G, ANXA2P3, FBLN2, BCAR3, CAPN2, EBP, PPP1R13B, DICER1, CLDN18, DOT1L, CNOT7, LINC01565,
NT5DC2, IHH, FUT2, CDC14A, DIMT1, MGRN1, SHB, ARL6IP4, HNRNPL, NVL, ALDOC, CLCA1, CR2, NENF, CD3G, PTK2, AMH, CYP1A1, IGF2R, CD84, FUBP1, AKAP13, CHUK, BCKDHB, AGK,
COL5A1, ALPG, ARPC3, ABHD2, FRAT1, NRP1, TGFBR2, TRAPPC6A, GPR161, HNRNPC, GK, CCDC40, CLCNKB, NET1, EFCAB14, DEGS1, RPS6KA1, SACK1E, BABAM2, GGA3, CRK, GRK3, C2CD2, PRUNE1, PMS2P1,
DENND3, AFF1, BCL6, KCNK15, CD7, ADCY9, FBRS, EPOR, CACNG2, PIK3R3, IKBKE, H2AC8, ASMT, AJAP1, ALDH6A1, CDKL3, CDH18, ADCK2, CAPN9, SYNE2, GTF2A1, RAB27A, ARMC8, KYAT3, HESX1,
ACTR5, DBN1, CHD8, CD80, CLEC5A, FRAT2, AXIN1, COX7B, GPATCH3, CTTN, AHCYL2, ITFG1, CDC16, FGF18, NR1H2, FGF2, DUSP3, ALOX5AP, GRB10, ADK, GRSF1, GALR3, ATP9A, ASTN1, CDKL5,
ATP6V1D, ATP5MJ, CACNG1, DAXX, TJP1, GUCA2B, FBXO11, ST3GAL5, ARHGDIB, GFI1B, CHRNA4, ADAMTS6, MMP1, TM4SF1, LAGE3, KIFBP, ARHGAP35, TMEM230, ACTB, COX7A2, ELMO1, SRC, IKBKB, ARL1, TAOK2,
CFLAR, CD47, POP4, AMELY, CHAD, ASAH1, CD86, ACTR3, WIPF2, DBP, BCAP29
